# BRD-K88008216_-666_A375_6.0_h_10.0_um

Organism: Homo sapiens
Source: Harmonizome dataset LINCS L1000 CMAP Signatures of Differentially Expressed Genes for Small Molecules
Set type: small molecule perturbation
Association: gene-small molecule associations by differential expression of gene following small molecule perturbation
Measurement: gene expression by L1000 assay

Increased expression (31):
- 1060P11.3
- ASNS (asparagine synthetase (glutamine-hydrolyzing))
- CCR2 (C-C motif chemokine receptor 2)
- CHAC1 (ChaC glutathione specific gamma-glutamylcyclotransferase 1)
- CHI3L1 (chitinase 3 like 1)
- COL1A2 (collagen type I alpha 2 chain)
- DNAJB9 (DnaJ heat shock protein family (Hsp40) member B9)
- GUSBP11 (GUSB pseudogene 11)
- HERPUD1 (homocysteine inducible ER protein with ubiquitin like domain 1)
- HMOX1 (heme oxygenase 1)
- HOXC6 (homeobox C6)
- HSPA1A (heat shock protein family A (Hsp70) member 1A)
- HSPA6 (heat shock protein family A (Hsp70) member 6)
- IGHM (immunoglobulin heavy constant mu)
- IGL (immunoglobulin lambda locus)
- IGLJ3 (immunoglobulin lambda joining 3)
- IGLV1-40 (immunoglobulin lambda variable 1-40)
- IGLV2-23 (immunoglobulin lambda variable 2-23)
- IGLV3-19 (immunoglobulin lambda variable 3-19)
- IL13RA1 (interleukin 13 receptor subunit alpha 1)
- MPO (myeloperoxidase)
- PSD3 (pleckstrin and Sec7 domain containing 3)
- RAI14 (retinoic acid induced 14)
- RCBTB2 (RCC1 and BTB domain containing protein 2)
- RTN1 (reticulon 1)
- SERPINA1 (serpin family A member 1)
- SLC35F2 (solute carrier family 35 member F2)
- TNFRSF11B (TNF receptor superfamily member 11b)
- TSC22D1 (TSC22 domain family member 1)
- VCAN (versican)
- XBP1 (X-box binding protein 1)

Decreased expression (26):
- ADGRL2 (adhesion G protein-coupled receptor L2)
- BASP1 (brain abundant membrane attached signal protein 1)
- BEX3 (brain expressed X-linked 3)
- C7 (complement C7)
- CBLB (Cbl proto-oncogene B)
- CCND1 (cyclin D1)
- CDH3 (cadherin 3)
- CELF2 (CUGBP Elav-like family member 2)
- DAPK1 (death associated protein kinase 1)
- EGFR (epidermal growth factor receptor)
- FXYD3 (FXYD domain containing ion transport regulator 3)
- GBP1 (guanylate binding protein 1)
- GPX2 (glutathione peroxidase 2)
- IDH1 (isocitrate dehydrogenase (NADP(+)) 1)
- IKZF1 (IKAROS family zinc finger 1)
- MARCKS (myristoylated alanine rich protein kinase C substrate)
- MEIS1 (Meis homeobox 1)
- MEIS2 (Meis homeobox 2)
- PFN2 (profilin 2)
- PLTP (phospholipid transfer protein)
- RBP1 (retinol binding protein 1)
- SPARCL1 (SPARC like 1)
- SRPX (sushi repeat containing protein X-linked)
- TACSTD2 (tumor associated calcium signal transducer 2)
- TENT5A (terminal nucleotidyltransferase 5A)
- TJP2 (tight junction protein 2)
